Ingenol-3-angelate
Homo sapiens, Enrichr library Proteomics Drug Atlas 2023

Set type: proteins whose abundance changes after treatment with a compound
Resource: https://www.nature.com/articles/s41587-022-01539-0

Up-regulated or higher (148):
- ABHD2 (abhydrolase domain containing 2, acylglycerol lipase)
- ABHD3 (abhydrolase domain containing 3, phospholipase)
- ABTB2 (ankyrin repeat and BTB domain containing 2)
- AEN (apoptosis enhancing nuclease)
- AGPAT4 (1-acylglycerol-3-phosphate O-acyltransferase 4)
- AKAP12 (A-kinase anchoring protein 12)
- ALMS1 (ALMS1 centrosome and basal body associated protein)
- AMPD3 (adenosine monophosphate deaminase 3)
- APBA3 (amyloid beta precursor protein binding family A member 3)
- APOBEC3B (apolipoprotein B mRNA editing enzyme catalytic subunit 3B)
- APOBEC3D (apolipoprotein B mRNA editing enzyme catalytic subunit 3D)
- ARFGEF3 (ARFGEF family member 3)
- ARG2 (arginase 2)
- ARID3A (AT-rich interaction domain 3A)
- BCAR3 (BCAR3 adaptor protein, NSP family member)
- BTBD7 (BTB domain containing 7)
- CASP4 (caspase 4)
- CCNE1 (cyclin E1)
- CD55 (CD55 molecule (Cromer blood group))
- CD59 (CD59 molecule (CD59 blood group))
- CDC14A (cell division cycle 14A)
- CDK17 (cyclin dependent kinase 17)
- CELSR3 (cadherin EGF LAG seven-pass G-type receptor 3)
- CHST15 (carbohydrate sulfotransferase 15)
- CPA4 (carboxypeptidase A4)
- CTSL (cathepsin L)
- CTSV (cathepsin V)
- CYBA (cytochrome b-245 alpha chain)
- DEF8 (differentially expressed in FDCP 8 homolog)
- DGKD (diacylglycerol kinase delta)
- DKK1 (dickkopf Wnt signaling pathway inhibitor 1)
- DNTTIP1 (deoxynucleotidyltransferase terminal interacting protein 1)
- DUSP4 (dual specificity phosphatase 4)
- DUSP5 (dual specificity phosphatase 5)
- EFHD2 (EF-hand domain family member D2)
- EGFR (epidermal growth factor receptor)
- EHD4 (EH domain containing 4)
- EPG5 (ectopic P-granules 5 autophagy tethering factor)
- EREG (epiregulin)
- ERRFI1 (ERBB receptor feedback inhibitor 1)
- F3 (coagulation factor III, tissue factor)
- FAM110C (family with sequence similarity 110 member C)
- FERMT1 (FERM domain containing kindlin 1)
- FGD6 (FYVE, RhoGEF and PH domain containing 6)
- FHIT (fragile histidine triad diadenosine triphosphatase)
- FOSL1 (FOS like 1, AP-1 transcription factor subunit)
- FOXO3 (forkhead box O3)
- GJB3 (gap junction protein beta 3)
- GNAZ (G protein subunit alpha z)
- GPAT3 (glycerol-3-phosphate acyltransferase 3)
- GPRC5A (G protein-coupled receptor class C group 5 member A)
- GRB7 (growth factor receptor bound protein 7)
- HAS3 (hyaluronan synthase 3)
- HELZ2 (helicase with zinc finger 2)
- HLA-A (major histocompatibility complex, class I, A)
- HLA-B (major histocompatibility complex, class I, B)
- HMOX1 (heme oxygenase 1)
- HRH1 (histamine receptor H1)
- ICAM1 (intercellular adhesion molecule 1)
- IFIH1 (interferon induced with helicase C domain 1)
- IQCJ-SCHIP1 (IQCJ-SCHIP1 readthrough)
- ITGA2 (integrin subunit alpha 2)
- ITGB1 (integrin subunit beta 1)
- ITPKC (inositol-trisphosphate 3-kinase C)
- ITPRIP (inositol 1,4,5-trisphosphate receptor interacting protein)
- JUN (Jun proto-oncogene, AP-1 transcription factor subunit)
- JUNB (JunB proto-oncogene, AP-1 transcription factor subunit)
- KCNK1 (potassium two pore domain channel subfamily K member 1)
- KIAA0825 (KIAA0825)
- KIF1B (kinesin family member 1B)
- LAMB3 (laminin subunit beta 3)
- LAMC2 (laminin subunit gamma 2)
- MAFF (MAF bZIP transcription factor F)
- MAFK (MAF bZIP transcription factor K)
- MAGEA12 (MAGE family member A12)
- MAP4K4 (mitogen-activated protein kinase kinase kinase kinase 4)
- MARCHF7 (membrane associated ring-CH-type finger 7)
- MARK3 (microtubule affinity regulating kinase 3)
- MICAL2 (microtubule associated monooxygenase, calponin and LIM domain containing 2)
- MLPH (melanophilin)
- MTSS2 (MTSS I-BAR domain containing 2)
- MTUS2 (microtubule associated scaffold protein 2)
- NAGS (N-acetylglutamate synthase)
- NAV2 (neuron navigator 2)
- NAV3 (neuron navigator 3)
- NDRG1 (N-myc downstream regulated 1)
- NFIL3 (nuclear factor, interleukin 3 regulated)
- NFKB2 (nuclear factor kappa B subunit 2)
- NNT (nicotinamide nucleotide transhydrogenase)
- NRP1 (neuropilin 1)
- NT5E (5'-nucleotidase ecto)
- OASL (2'-5'-oligoadenylate synthetase like)
- OPTN (optineurin)
- OTUB2 (OTU deubiquitinase, ubiquitin aldehyde binding 2)
- PARD6B (par-6 family cell polarity regulator beta)
- PARP8 (poly(ADP-ribose) polymerase family member 8)
- PHLDB3 (pleckstrin homology like domain family B member 3)
- PIP5K1C (phosphatidylinositol-4-phosphate 5-kinase type 1 gamma)
- PITPNC1 (phosphatidylinositol transfer protein cytoplasmic 1)
- PLAU (plasminogen activator, urokinase)
- PLAUR (plasminogen activator, urokinase receptor)
- PLD6 (phospholipase D family member 6)
- PLEK2 (pleckstrin 2)
- POLR3K (RNA polymerase III subunit K)
- RAC2 (Rac family small GTPase 2)
- RAP1B (RAP1B, member of RAS oncogene family)
- RASA3 (RAS p21 protein activator 3)
- REL (REL proto-oncogene, NF-kB subunit)
- RELB (RELB proto-oncogene, NF-kB subunit)
- RFTN1 (raftlin, lipid raft linker 1)
- S100A16 (S100 calcium binding protein A16)
- SBNO2 (strawberry notch homolog 2)
- SDR16C5 (short chain dehydrogenase/reductase family 16C member 5)
- SEMA7A (semaphorin 7A (JohnMiltonHagen blood group))
- SERPINB1 (serpin family B member 1)
- SERPINB8 (serpin family B member 8)
- SERPINB9 (serpin family B member 9)
- SERPINE1 (serpin family E member 1)
- SESN2 (sestrin 2)
- SIRT2 (sirtuin 2)
- SLC25A37 (solute carrier family 25 member 37)
- SLC38A2 (solute carrier family 38 member 2)
- SLC4A7 (solute carrier family 4 member 7)
- SMTN (smoothelin)
- SP100 (SP100 nuclear body protein)
- SPRY4 (sprouty RTK signaling antagonist 4)
- STC2 (stanniocalcin 2)
- STEAP1 (STEAP family member 1)
- SYNJ2 (synaptojanin 2)
- TACSTD2 (tumor associated calcium signal transducer 2)
- TAP2 (transporter 2, ATP binding cassette subfamily B member)
- TAPBP (TAP binding protein)
- TBC1D8 (TBC1 domain family member 8)
- TCIRG1 (T cell immune regulator 1, ATPase H+ transporting V0 subunit a3)
- TGFB1 (transforming growth factor beta 1)
- TGM2 (transglutaminase 2)
- TIMP1 (TIMP metallopeptidase inhibitor 1)
- TRIML2 (tripartite motif family like 2)
- TRIO (trio Rho guanine nucleotide exchange factor)
- TSPAN5 (tetraspanin 5)
- TXNRD1 (thioredoxin reductase 1)
- UPP1 (uridine phosphorylase 1)
- VMA12 (vacuolar ATPase assembly factor VMA12)
- WDR45 (WD repeat domain 45)
- ZBED2 (zinc finger BED-type containing 2)
- ZBTB49 (zinc finger and BTB domain containing 49)
- ZFP36L1 (ZFP36 like 1 zinc finger CCCH-type)
- ZNF669 (zinc finger protein 669)

Down-regulated or lower (147):
TBC1D30, DENND5B, LIX1L, RNF13, STMN2, ACVR1B, MOSPD3, GLDC, PLEKHN1, PRKCB, MBP, EME1, SLC39A14, SLC1A3, BRD8, BCL10, OGDHL, PPFIA3, EIF4EBP2, GDF15, PRKCD, RIPK4, F2RL1, SLC29A2, BCAM,
NEBL, ACTBL2, TESC, MELTF, RTN4RL2, AJUBA, ADD3, FZD7, SLC7A2, TP53, TOX2, AKT1S1, RASGRP2, ZNF618, RBL2, KDF1, VSIR, RETREG2, LTBP4, ARL4A, FGFR1OP2, CD99, TRIM2, HSPA12B, CCDC138,
GPC4, PJA1, PRKCG, KCTD18, PHLDB1, PRKD2, CAMK4, ANTXR1, PALM, IL10RB, ALDH3B1, PIH1D1, SIK2, BDH2, MLXIPL, MARCKSL1, CASP2, PPL, PTPRS, PRKCQ, PRKCA, IRF2, COMMD3, SYTL1, NR1D2,
MAP3K1, SNTB1, MDK, RXRG, CYP1A1, KITLG, RHPN2, ZNF768, PEG10, SLF2, TCF7L2, S100A5, MSLN, KCTD12, GREB1, PDCD4, ZC3H10, PECR, ANAPC11, STMN1, ADGRG1, RYK, PRKCE, ZNF385A, ZNF827,
B3GALNT1, AKAP6, PTRHD1, KANK2, EIF4EBP1, SORT1, ULBP1, ABHD17C, BANF1, KRT222, CDC25B, CLDN3, NDRG2, ADAM22, LRFN3, MMACHC, GPC1, RHOBTB3, KPNA5, BNIP2, MARCKS, RNF146, CLU, MGMT, KYAT1,
COL6A1, TNS3, SELENOH, PHYKPL, RBCK1, TTC38, ARHGDIB, CADM4, SLC41A3, FAM120C, ATP5PF, STEAP3, LYRM1, SRCIN1, LTBP3, SLC1A4, ABCC2, SEMA6B, NECTIN3, PIK3C2B, SP100, N4BP1
